# Apalutamide_NCI-H23

Organism: Homo sapiens
Source: Harmonizome dataset Tahoe Therapeutics Tahoe 100M Perturbation Atlas
Set type: drug perturbation
Association: gene-drug perturbation associations by differential expression of gene following drug perturbation
Measurement: gene expression by RNA-seq

Apalutamide perturbation in NCI-H23 cell line (Tahoe Therapeutics)

Increased expression (100):
- TXNRD1 (thioredoxin reductase 1)
- TFPI2 (tissue factor pathway inhibitor 2)
- KPNA4 (karyopherin subunit alpha 4)
- RTN4 (reticulon 4)
- STAT1 (signal transducer and activator of transcription 1)
- HSP90AB1 (heat shock protein 90 alpha family class B member 1)
- GRAMD1B (GRAM domain containing 1B)
- XPO1 (exportin 1)
- PABPC1 (poly(A) binding protein cytoplasmic 1)
- POLR2A (RNA polymerase II subunit A)
- TRIO (trio Rho guanine nucleotide exchange factor)
- MARCHF4 (membrane associated ring-CH-type finger 4)
- EEF2 (eukaryotic translation elongation factor 2)
- ERRFI1 (ERBB receptor feedback inhibitor 1)
- RUSC2 (RUN and SH3 domain containing 2)
- EEF1A1 (eukaryotic translation elongation factor 1 alpha 1)
- TPM3 (tropomyosin 3)
- MKI67 (marker of proliferation Ki-67)
- ITGB1 (integrin subunit beta 1)
- NFAT5 (nuclear factor of activated T cells 5)
- SMURF2 (SMAD specific E3 ubiquitin protein ligase 2)
- MDM2 (MDM2 proto-oncogene)
- CSDE1 (cold shock domain containing E1)
- PUM2 (pumilio RNA binding family member 2)
- CTTNBP2NL (CTTNBP2 N-terminal like)
- WNK1 (WNK lysine deficient protein kinase 1)
- IPO7 (importin 7)
- NIPBL (NIPBL cohesin loading factor)
- ADAM17 (ADAM metallopeptidase domain 17)
- SRGAP1 (SLIT-ROBO Rho GTPase activating protein 1)
- HNRNPU (heterogeneous nuclear ribonucleoprotein U)
- SMCHD1 (structural maintenance of chromosomes flexible hinge domain containing 1)
- RNF145 (ring finger protein 145)
- ZFR (zinc finger RNA binding protein)
- NUP153 (nucleoporin 153)
- KLF7 (KLF transcription factor 7)
- SINHCAF (SIN3-HDAC complex associated factor)
- ANXA5 (annexin A5)
- ARID1A (AT-rich interaction domain 1A)
- KCMF1 (potassium channel modulatory factor 1)
- CCNL1 (cyclin L1)
- CRIM1 (cysteine rich transmembrane BMP regulator 1)
- ZFAND3 (zinc finger AN1-type containing 3)
- ADAM9 (ADAM metallopeptidase domain 9)
- BIRC2 (baculoviral IAP repeat containing 2)
- YES1 (YES proto-oncogene 1, Src family tyrosine kinase)
- PHIP (PHIP subunit of CUL4-Ring ligase complex)
- RASAL2 (RAS protein activator like 2)
- CAPZA1 (capping actin protein of muscle Z-line subunit alpha 1)
- TOP2A (DNA topoisomerase II alpha)
- SFPQ (splicing factor proline and glutamine rich)
- SNRNP200 (small nuclear ribonucleoprotein U5 subunit 200)
- MATR3 (matrin 3)
- TMEM41B (transmembrane protein 41B)
- KDM3A (lysine demethylase 3A)
- LATS2 (large tumor suppressor kinase 2)
- NCAPD2 (non-SMC condensin I complex subunit D2)
- YWHAZ (tyrosine 3-monooxygenase/tryptophan 5-monooxygenase activation protein zeta)
- CLTC (clathrin heavy chain)
- ARID2 (AT-rich interaction domain 2)
- EIF4B (eukaryotic translation initiation factor 4B)
- IL6ST (interleukin 6 cytokine family signal transducer)
- MED13L (mediator complex subunit 13L)
- PCBP2 (poly(rC) binding protein 2)
- MAP3K14 (mitogen-activated protein kinase kinase kinase 14)
- ERBIN (erbb2 interacting protein)
- TOP2B (DNA topoisomerase II beta)
- CUL3 (cullin 3)
- OGA (O-GlcNAcase)
- TBK1 (TANK binding kinase 1)
- SPAG9 (sperm associated antigen 9)
- NCKAP1 (NCK associated protein 1)
- PNPT1 (polyribonucleotide nucleotidyltransferase 1)
- RNF169 (ring finger protein 169)
- OGT (O-linked N-acetylglucosamine (GlcNAc) transferase)
- FUT8 (fucosyltransferase 8)
- COG5 (component of oligomeric golgi complex 5)
- WDR43 (WD repeat domain 43)
- PRKDC (protein kinase, DNA-activated, catalytic subunit)
- SP3 (Sp3 transcription factor)
- TAB2 (TGF-beta activated kinase 1 (MAP3K7) binding protein 2)
- PPM1L (protein phosphatase, Mg2+/Mn2+ dependent 1L)
- PALS1 (protein associated with LIN7 1, MAGUK p55 family member)
- JMJD1C (jumonji domain containing 1C)
- AGFG1 (ArfGAP with FG repeats 1)
- DYNC1H1 (dynein cytoplasmic 1 heavy chain 1)
- MIS18BP1 (MIS18 binding protein 1)
- IGF2BP3 (insulin like growth factor 2 mRNA binding protein 3)
- SPRED2 (sprouty related EVH1 domain containing 2)
- B4GALT5 (beta-1,4-galactosyltransferase 5)
- NFE2L2 (NFE2 like bZIP transcription factor 2)
- EIF4G2 (eukaryotic translation initiation factor 4 gamma 2)
- PPP2R2A (protein phosphatase 2 regulatory subunit Balpha)
- CHD1 (chromodomain helicase DNA binding protein 1)
- HSPD1 (heat shock protein family D (Hsp60) member 1)
- KIF5B (kinesin family member 5B)
- ADAR (adenosine deaminase RNA specific)
- CAMKMT (calmodulin-lysine N-methyltransferase)
- EXOC6B (exocyst complex component 6B)
- MSH6 (mutS homolog 6)

Decreased expression (100):
- GAPDH (glyceraldehyde-3-phosphate dehydrogenase)
- ITPR2 (inositol 1,4,5-trisphosphate receptor type 2)
- TMSB10 (thymosin beta 10)
- PTMA (prothymosin alpha)
- MTHFD1L (methylenetetrahydrofolate dehydrogenase (NADP+ dependent) 1 like)
- RPS3 (ribosomal protein S3)
- RPL37A (ribosomal protein L37a)
- AFF3 (ALF transcription elongation factor 3)
- RPS8 (ribosomal protein S8)
- RPL26 (ribosomal protein L26)
- MCL1 (MCL1 apoptosis regulator, BCL2 family member)
- RPS29 (ribosomal protein S29)
- RPL37 (ribosomal protein L37)
- AKAP12 (A-kinase anchoring protein 12)
- SHANK2 (SH3 and multiple ankyrin repeat domains 2)
- RPS27 (ribosomal protein S27)
- MT2A (metallothionein 2A)
- TANC2 (tetratricopeptide repeat, ankyrin repeat and coiled-coil containing 2)
- HMGA2 (high mobility group AT-hook 2)
- AEBP2 (AE binding protein 2)
- HSPA5 (heat shock protein family A (Hsp70) member 5)
- RPS12 (ribosomal protein S12)
- RPS19 (ribosomal protein S19)
- RPS21 (ribosomal protein S21)
- RPL23 (ribosomal protein L23)
- RPL12 (ribosomal protein L12)
- ATXN1 (ataxin 1)
- ACTG1 (actin gamma 1)
- RPL35A (ribosomal protein L35a)
- RPL31 (ribosomal protein L31)
- PRELID2 (PRELI domain containing 2)
- RYR3 (ryanodine receptor 3)
- VIM (vimentin)
- HSP90B1 (heat shock protein 90 beta family member 1)
- PRH1 (proline rich protein HaeIII subfamily 1)
- RPL36 (ribosomal protein L36)
- RIMS2 (regulating synaptic membrane exocytosis 2)
- RPS27A (ribosomal protein S27a)
- IMMP2L (inner mitochondrial membrane peptidase subunit 2)
- PDE10A (phosphodiesterase 10A)
- TPM2 (tropomyosin 2)
- TPT1 (tumor protein, translationally-controlled 1)
- HLA-B (major histocompatibility complex, class I, B)
- AGAP1 (ArfGAP with GTPase domain, ankyrin repeat and PH domain 1)
- ZCCHC7 (zinc finger CCHC-type containing 7)
- RPL19 (ribosomal protein L19)
- RPLP2 (ribosomal protein lateral stalk subunit P2)
- RPLP1 (ribosomal protein lateral stalk subunit P1)
- SCD (stearoyl-CoA desaturase)
- RPL11 (ribosomal protein L11)
- INTS6 (integrator complex subunit 6)
- RPS10 (ribosomal protein S10)
- GBE1 (1,4-alpha-glucan branching enzyme 1)
- EGR1 (early growth response 1)
- EGFR (epidermal growth factor receptor)
- RPL34 (ribosomal protein L34)
- WNT2B (Wnt family member 2B)
- KCNMA1 (potassium calcium-activated channel subfamily M alpha 1)
- RPL9 (ribosomal protein L9)
- RPS15 (ribosomal protein S15)
- RPL32 (ribosomal protein L32)
- RPL8 (ribosomal protein L8)
- PDLIM5 (PDZ and LIM domain 5)
- THSD4 (thrombospondin type 1 domain containing 4)
- FMNL2 (formin like 2)
- RPS23 (ribosomal protein S23)
- ASAP1 (ArfGAP with SH3 domain, ankyrin repeat and PH domain 1)
- CUX1 (cut like homeobox 1)
- RPS6 (ribosomal protein S6)
- RPL27 (ribosomal protein L27)
- TPI1 (triosephosphate isomerase 1)
- RPL38 (ribosomal protein L38)
- PITPNC1 (phosphatidylinositol transfer protein cytoplasmic 1)
- PYGL (glycogen phosphorylase L)
- PHLDB2 (pleckstrin homology like domain family B member 2)
- RPS17 (ribosomal protein S17)
- PATJ (PATJ crumbs cell polarity complex component)
- ERC1 (ELKS/RAB6-interacting/CAST family member 1)
- RPL18 (ribosomal protein L18)
- FTL (ferritin light chain)
- NPAS2 (neuronal PAS domain protein 2)
- NEK10 (NIMA related kinase 10)
- FNDC3B (fibronectin type III domain containing 3B)
- NCOA7 (nuclear receptor coactivator 7)
- TAS2R14 (taste 2 receptor member 14)
- WWOX (WW domain containing oxidoreductase)
- CACNA2D1 (calcium voltage-gated channel auxiliary subunit alpha2delta 1)
- RAD51B (RAD51 paralog B)
- DOCK1 (dedicator of cytokinesis 1)
- EIF1 (eukaryotic translation initiation factor 1)
- RPL7A (ribosomal protein L7a)
- EIF4G3 (eukaryotic translation initiation factor 4 gamma 3)
- RPL5 (ribosomal protein L5)
- RPL35 (ribosomal protein L35)
- DENND1A (DENN domain containing 1A)
- RPL28 (ribosomal protein L28)
- RNF213 (ring finger protein 213)
- CALR (calreticulin)
- TRMT11 (tRNA methyltransferase 11)
- RPS11 (ribosomal protein S11)
